3d PhB
Rattus norvegicus, Enrichr library TG GATES 2020

Set type: genes differentially expressed in rat or human cells and tissues after a compound
Resource: https://toxico.nibiohn.go.jp/english/

Genes (134):
Tsx, Igf2bp3, Gnat3, Cyp51, Dab1, Gstt3, Tkfc, Hspb1, Acp3, Rmdn2, Ugt2b1, Enpp5, Kynu, R3hdm2, Slco1a4, Agxt, Neu2, Dennd2a, Mbp, LOC102550606, Aqp7, Casp4, RT1-Ba, Zfp266, Serpina7,
Vnn1, Lbp, Aldh1a1, Gas6, Acat2, Gsr, Popdc2, Cyp2t1, Coq10a, Atf5, Aldh1l2, Snx10, Wfdc1, Pm20d2, Msmo1, Arhgef26, Ca8, Unc5cl, Idi1, Nqo1, Fgf1, Pter, Acsm2, Tsc22d1, Tk1,
Grem2, Tmem140, Tor3a, Hdip1, Gsta4, Fgl1, Pggt1b, Lox, Ltbp1, Nfia, LOC102546432, Tmem97, Synpo, Eri2, Rgs5, Slco1a6, Fzd4, Abcg2, Zwint, Pla1a, Scd, Ephx1, Papss2, Myorg, Hibch,
Paqr9, Gulo, Prss32, LOC134484068, Steap3, Mnd1, Tram1, Bcl6b, Sri, Wfdc21, Dusp1, Ethe1, Ca2, Hmgcs1, Il7, Corin, Asrgl1, Apoa4, Slc13a4, Mvd, Lurap1l, Col5a1, Anxa7, Zfp36l2, Ano7,
App, Cyp3a23-3a1, Fmo1, Bmf, Rnf125, Rbfa, Dyrk2, Gsta3, Abcc3, Vav2, Alas1, Adh4, Ccl5, Npas2, Gaa, Gdf15, Mgp, Zfp770, Prodh1, LOC501038, Sectm1b, Mgst2, Ergic1, Praf2, Cidea,
Avpr1a, Insig2, Ccl21, Nol3, Anxa4, C8h11orf65, Hamp, Id4, Dao
